# CRCGN009_HEPG2_24H:L12

Organism: Homo sapiens
Source: Harmonizome dataset Carcinogenome Chemical Perturbation Carcinogenicity Signatures
Set type: small molecule perturbation
Association: gene-small molecule perturbation associations by differential expression of gene following small molecule perturbation
Measurement: gene expression by L1000 assay

4,4'-thiobis(6-tert-butyl-m-cresol) 1.25 um perturbation at 24 h in HEPG2 (Carcinogenome)

Increased expression (190):
C2CD2, RPL39L, HERC6, BACE2, ADRB2, RELB, E2F2, ABCC5, CXCR4, MAP7, NOTCH1, CARMIL1, TIAM1, PPARG, PNKP, PLS1, CCDC85B, CYCS, CBR3, ST3GAL5, PLSCR1, NANOS3, RAB11FIP2, PTGS2, VAV3,
LOC122526780, HOXA10, LCN2, UBQLN2, NFKBIE, NR1H2, DYNLT3, PRRX2, GSTM2, CNPY3, TAC4, STAP2, SERPINB3, APOBEC3F, HEBP1, PRKCH, STEAP1, LOXL1, INPP4B, RCN3, GARRE1, TBPL1, CDPF1, TFF1, GTF3C5,
CIAO3, GPX2, KIF5C, JADE2, SLC25A13, ZBTB39, SERPINB4, FCHO1, CD7, TRPM4, STK10, SBDS, OPLAH, FBXO7, IGFBP4, F7, RASIP1, KIT, SLC12A7, PTPN6, GATA3, HR, MMP1, KCNA3, AGL,
SH3TC1, CHN1, SNAP25, CD248, HOXC5, MCM3, MAPK4, CNTFR, ABCG4, THBS4, INSL4, SIPA1, NINL, ARHGAP4, CYP4F11, PIH1D1, ATAD3A, CD5, KDM3B, CIB2, MYBPC3, CYP4F12, PCDHB11, TGIF1, SH2D1A,
MSMB, R3HDM2, AEBP1, RARG, NUP133, GJA3, MYOD1, CHRNB2, GPT, ARHGEF16, FBXL7, PLCD1, RYBP, TNFRSF4, PIP4K2B, ALDOC, DCXR, SASH1, PARP1, PHKG2, MEN1, IKZF1, A4GALT, TCN1, DUX4,
UNC93B1, CEACAM4, MLLT11, CCL2, IRF2, CD1B, KHNYN, CFAP69, RBFOX1, CLINT1, PRSS22, TUT1, IL22, SLC25A14, MORN1, GPRC5C, FOXO3, MAD1L1, ETV4, ATP7B, PSORS1C2, MARCKSL1, CCNF, FGF6, ESRRA,
CASP10, SEPSECS, TBKBP1, TBC1D31, FAM53B, SLC25A46, INSIG1, LMX1B, CTC1, COQ3, GNG7, LSR, GNAL, SNCG, HIVEP2, SULT2B1, CT55, DNASE1L2, PLCH2, OVOL3, CDC42EP4, CCDC92, TRPV4, COMP, CCDC28A,
ERCC2, EXOSC4, GPN2, PTCRA, IGFBP3, TIMM22, TGM5, PIBF1, CMC2, ATP12A, TGFBR2, BCKDHA, UNC13A, SEMA3F, HCCS

Decreased expression (144):
- TLR4 (toll like receptor 4)
- TARBP1 (tRNA guanosine 2 -O-methyltransferase TARBP1)
- IARS2 (isoleucyl-tRNA synthetase 2, mitochondrial)
- PPP2R3C (protein phosphatase 2 regulatory subunit B''gamma)
- PCNA (proliferating cell nuclear antigen)
- DNM1L (dynamin 1L)
- ZDHHC6 (zDHHC palmitoyltransferase 6)
- MAPK13 (mitogen-activated protein kinase 13)
- ANKRD10 (ankyrin repeat domain 10)
- TCTN1 (tectonic family member 1)
- SLC35F2 (solute carrier family 35 member F2)
- MRPS2 (mitochondrial ribosomal protein S2)
- GNAS (GNAS complex locus)
- DNAJA3 (DnaJ heat shock protein family (Hsp40) member A3)
- PLEKHJ1 (pleckstrin homology domain containing J1)
- HMGCR (3-hydroxy-3-methylglutaryl-CoA reductase)
- NVL (nuclear VCP like)
- SLC7A5 (solute carrier family 7 member 5)
- LDHD (lactate dehydrogenase D)
- POLR2I (RNA polymerase II subunit I)
- FASTKD5 (FASTK mitochondrial RNA regulator 5)
- NRIP1 (nuclear receptor interacting protein 1)
- TRIB3 (tribbles pseudokinase 3)
- ISOC1 (isochorismatase domain containing 1)
- CCNB2 (cyclin B2)
- NGRN (neugrin, neurite outgrowth associated)
- REEP5 (receptor accessory protein 5)
- ZMIZ1 (zinc finger MIZ-type containing 1)
- TBCB (tubulin folding cofactor B)
- FIS1 (fission, mitochondrial 1)
- WDR7 (WD repeat domain 7)
- ETS1 (ETS proto-oncogene 1, transcription factor)
- CCNB1 (cyclin B1)
- LOC124907782 (dual specificity protein phosphatase 22)
- HMG20B (high mobility group 20B)
- DHRS7 (dehydrogenase/reductase 7)
- UBE3C (ubiquitin protein ligase E3C)
- EXT1 (exostosin glycosyltransferase 1)
- FBXL12 (F-box and leucine rich repeat protein 12)
- DEGS1 (delta 4-desaturase, sphingolipid 1)
- MSL1 (MSL complex subunit 1)
- PUM3 (pumilio RNA binding family member 3)
- CD320 (CD320 molecule)
- TM9SF3 (transmembrane 9 superfamily member 3)
- MAP3K7CL (MAP3K7 C-terminal like)
- CRELD2 (CRELD disulfide isomerase 2)
- HERPUD1 (homocysteine inducible ER protein with ubiquitin like domain 1)
- TLCD3A (TLC domain containing 3A)
- RNF167 (ring finger protein 167)
- ARL6IP5 (ARF like GTPase 6 interacting protein 5)
- YARS2 (tyrosyl-tRNA synthetase 2)
- NCSTN (nicastrin)
- TES (testin LIM domain protein)
- PGAP3 (post-GPI attachment to proteins phospholipase 3)
- PKIG (cAMP-dependent protein kinase inhibitor gamma)
- PDIA3 (protein disulfide isomerase family A member 3)
- UNG (uracil DNA glycosylase)
- MACF1 (microtubule actin crosslinking factor 1)
- ZNF146 (zinc finger protein 146)
- GATC (glutamyl-tRNA amidotransferase subunit C)
- DSN1 (DSN1 component of MIS12 kinetochore complex)
- ZNF573 (zinc finger protein 573)
- CDC25B (cell division cycle 25B)
- ITGB1BP1 (integrin subunit beta 1 binding protein 1)
- TMA7 (translation machinery associated 7 homolog)
- FAM216A (family with sequence similarity 216 member A)
- ZNF586 (zinc finger protein 586)
- HEATR1 (HEAT repeat containing 1)
- DDOST (dolichyl-diphosphooligosaccharide--protein glycosyltransferase non-catalytic subunit)
- PSMD6 (proteasome 26S subunit, non-ATPase 6)
- HTN1 (histatin 1)
- ZNF281 (zinc finger protein 281)
- CTSA (cathepsin A)
- SLC27A6 (solute carrier family 27 member 6)
- MRTO4 (MRT4 homolog, ribosome maturation factor)
- GLIPR1 (GLI pathogenesis related 1)
- PEG10 (paternally expressed 10)
- UFC1 (ubiquitin-fold modifier conjugating enzyme 1)
- MAB21L4 (mab-21 like 4)
- CDK6 (cyclin dependent kinase 6)
- RALA (RAS like proto-oncogene A)
- DNAJC3 (DnaJ heat shock protein family (Hsp40) member C3)
- CST5 (cystatin D)
- ZNF692 (zinc finger protein 692)
- EPHA5 (EPH receptor A5)
- RGS2 (regulator of G protein signaling 2)
- RNF34 (ring finger protein 34)
- RBM15 (RNA binding motif protein 15)
- BYSL (bystin like)
- GOLGA8A (golgin A8 family member A)
- RFC2 (replication factor C subunit 2)
- PPWD1 (peptidylprolyl isomerase domain and WD repeat containing 1)
- UBC (ubiquitin C)
- TOR1A (torsin family 1 member A)
- HOPX (HOP homeobox)
- ZNF140 (zinc finger protein 140)
- EGR1 (early growth response 1)
- CERT1 (ceramide transporter 1)
- LRRC2 (leucine rich repeat containing 2)
- RGS4 (regulator of G protein signaling 4)
- UBA2 (ubiquitin like modifier activating enzyme 2)
- POLR1D (RNA polymerase I and III subunit D)
- CNDP2 (carnosine dipeptidase 2)
- ABCA8 (ATP binding cassette subfamily A member 8)
- HSPA1B (heat shock protein family A (Hsp70) member 1B)
- CLTB (clathrin light chain B)
- PLOD1 (procollagen-lysine,2-oxoglutarate 5-dioxygenase 1)
- TLE1 (TLE family member 1, transcriptional corepressor)
- P4HTM (prolyl 4-hydroxylase, transmembrane)
- TMEM147 (transmembrane protein 147)
- INSIG2 (insulin induced gene 2)
- SLC35A3 (solute carrier family 35 member A3)
- TTC13 (tetratricopeptide repeat domain 13)
- KMO (kynurenine 3-monooxygenase)
- USP6NL (USP6 N-terminal like)
- PUS7 (pseudouridine synthase 7)
- CERK (ceramide kinase)
- THOC7 (THO complex subunit 7)
- FGF14 (fibroblast growth factor 14)
- ADAMDEC1 (ADAM like decysin 1)
- TNPO1 (transportin 1)
- RASSF2 (Ras association domain family member 2)
- NCK2 (NCK adaptor protein 2)
- RPS15A (ribosomal protein S15a)
- ILK (integrin linked kinase)
- SNRNP35 (small nuclear ribonucleoprotein U11/U12 subunit 35)
- PAEP (progestagen associated endometrial protein)
- SCFD1 (sec1 family domain containing 1)
- MPHOSPH10 (M-phase phosphoprotein 10)
- RAB33A (RAB33A, member RAS oncogene family)
- NCAPG2 (non-SMC condensin II complex subunit G2)
- RPP40 (ribonuclease P/MRP subunit p40)
- FN1 (fibronectin 1)
- PEA15 (proliferation and apoptosis adaptor protein 15)
- CEBPZ (CCAAT enhancer binding protein zeta)
- HLA-A (major histocompatibility complex, class I, A)
- GLRB (glycine receptor beta)
- MOGS (mannosyl-oligosaccharide glucosidase)
- COA7 (cytochrome c oxidase assembly factor 7)
- PYY (peptide YY)
- SLC35A5 (solute carrier family 35 member A5)
- ATRAID (all-trans retinoic acid induced differentiation factor)
- PLEKHA2 (pleckstrin homology domain containing A2)
- ZRSR2 (zinc finger CCCH-type, RNA binding motif and serine/arginine rich 2)
